Organism: Homo sapiens
Source: Enrichr library LINCS L1000 Chem Pert
Set type: genes differentially expressed after treatment with a drug or compound
Resource: https://clue.io/

Up-regulated or higher (81):
ACOX3, ACTN2, AKAP1, AKAP10, AKR1C3, ALAS1, ALCAM, ALDH7A1, ALDOB, APAF1, APBA1, APOE, ARIH1, ATXN2L, AVP, BABAM2, BEST2, BIRC2, BMP10, C11orf71, C1orf35, C1QL1, C2orf72, CAPN10, CAPN9,
CASQ2, CCDC144A, CCDC59, CCKBR, CCNA1, CCNA2, CD3E, CDK13, CELSR3, CEP68, CHRDL1, CLU, CORO1A, CPN2, CREBBP, CRH, CRISP1, DAG1, DCLK1, DNAH3, DR1, DST, DYNC1LI1, ELK1, EMG1,
ENSA, ETV2, FAM182B, FBXO24, GABBR1, GADD45A, GNAQ, GRK6, GTF2H3, H2AX, HMOX2, IDH3B, IGHM, IRX4, KIT, LAMA3, MAP3K4, MAPKBP1, MCOLN1, MIA2, NFIB, PAGR1, PLPBP, PLS1, PRCP,
PROS1, RASA1, TEDC2, TRIM2, ZNF451, ZNF586

Down-regulated or lower (63):
AASDHPPT ACVR1 ADRB3 AKR7A3 ALX3 ARHGAP25 ASGR1 ATP5MG ATXN3 B3GALT1 BECN1 BMP4 CADM4 CAMK2B CASP3 CBS CDV3 CEP43 CEP57 CHD3 CISD1 COLQ CRIM1 CROCC CUL9
CYP2A7P1 DAXX DCLK2 DKK3 DMAC2L EXOSC2 EXOSC4 FAM149B1 FBXO11 FBXO28 FHL1 FHL2 FKBP1A FUBP1 GABRA4 GAS2 GHITM GTF2H5 KHDC4 METRN NIPSNAP1 NUSAP1 PRR15L RFC2 RFX5
RPN1 SH3BP5 SMNDC1 SPTAN1 STAT5B SUB1 TCERG1 TMCO1 TRIO TSPAN4 TUBB6 VPS72 ZNF232

Gene set: CPC014 HT29 6H-s1095-10.0
